Organism: Homo sapiens
Source: Harmonizome dataset Tahoe Therapeutics Tahoe 100M Perturbation Atlas
Set type: drug perturbation
Association: gene-drug perturbation associations by differential expression of gene following drug perturbation
Measurement: gene expression by RNA-seq

Increased expression (100):
AKAP13, VMP1, NFAT5, STS, ZNF292, B4GALT5, LRCH1, HSP90AA1, SIPA1L2, SMAD3, CYP3A5, DNAJC15, PLSCR2, AREG, FNDC3B, TSC22D1, IMMP2L, LPP, LIMA1, GCLC, HCN1, CTNNA1, TXNRD1, DIP2B, EIF4G3,
SLC2A1, ITGA2, TM4SF19, FRMD5, ASPH, EFNB2, ZSWIM6, ABCA1, RND3, SORBS1, EHBP1, DST, ADAM10, DIAPH1, JMJD1C, LCN2, VEGFA, SYNE2, HSPH1, PRKCA, LUZP1, FTL, PPFIBP1, SUSD1, SLK,
PHF3, APLP2, EIF3A, EIF4G1, HSPA9, DCBLD2, PRSS22, SEPTIN9, RPS8, PLOD2, MSI2, HSP90AB1, SIK3, NRIP1, BIRC6, THOC2, ARHGEF12, RFFL, MAN1A1, CATSPERB, RPS6, ZFP36L1, WNK1, MT2A, PUM1,
BNIP3L, FAT1, EPB41L1, MLPH, UACA, RPS12, MAP4K4, PDZD8, PNN, TNIK, DNM2, ALDH1A2, USP49, HNRNPU, N4BP2L2, ATP2B4, KIF5B, EXOC4, ALCAM, EEF2, MAML2, KDM4C, SSH2, AKR1C2, GBE1

Decreased expression (100):
EPSTI1 HSP90B1 STAT1 HLA-B PARP14 RIGI RNF213 TPT1 MX1 SPATA13 MBNL2 SCD HSPA5 SP100 PARP4 BTBD9 MX2 ZMYND8 PLSCR1 B2M XAF1 HLA-C EPHB2 HLA-E IFI6
ATP11A RRBP1 ARL6IP1 H1-0 RABGAP1L SREBF2 IFIT3 WSB1 AHNAK SQSTM1 PABPC1 RUNX1 TOP2A EGR1 PTMA IRF1 MKI67 CALR HDLBP ANKRD10 SPTBN1 RHOBTB3 STAT3 ZC3HAV1 LYZ
PMP22 TMEM62 FNDC3A OAS1 RSAD2 CANX EIF1 NKD1 GAPDH ATP1B1 LOC102724023 ANKHD1 P4HB SDC4 PARP9 CENPF KIAA1217 PATJ RBM39 GFPT1 WDR45B SLC12A2 ARF1 NCOA7 APOL6
ZKSCAN1 SNTB1 UBC IFIH1 SEMA4B MUC20 SPATS2L ZNFX1 ARHGEF38 CPEB4 SAMHD1 NDRG1 PDIA3 AGR2 RAD21 RAB7A BRCA2 COPB2 STAU1 CD164 DNAJC3 HLA-A NUCB2 PCK1 VPS37B

Gene list: Trimetrexate_COLO 205
Trimetrexate perturbation in COLO 205 cell line (Tahoe Therapeutics)
